Organism: Homo sapiens
Source: Enrichr library LINCS L1000 Chem Pert
Set type: genes differentially expressed after treatment with a drug or compound
Resource: https://clue.io/

Up-regulated or higher (10):
ASPH, CHERP, EPB41L1, ZXDB, ZXDC, AMDHD2, USP14, PTK2B, ZWILCH, ZWINT

Down-regulated or lower (19):
- ZNF93 (zinc finger protein 93)
- HTR5A (5-hydroxytryptamine receptor 5A)
- POLR1HASP (POLR1H antisense, pseudogene)
- ZSCAN12 (zinc finger and SCAN domain containing 12)
- ZNF839 (zinc finger protein 839)
- AK2 (adenylate kinase 2)
- CLN5 (CLN5 lysosomal BMP synthase)
- ZP2 (zona pellucida glycoprotein 2)
- CASP10 (caspase 10)
- ZYX (zyxin)
- ZNRF4 (zinc and ring finger 4)
- ZSCAN16 (zinc finger and SCAN domain containing 16)
- ZPBP (zona pellucida binding protein)
- NEU2 (neuraminidase 2)
- ZRSR2 (zinc finger CCCH-type, RNA binding motif and serine/arginine rich 2)
- ZNF84 (zinc finger protein 84)
- ZZEF1 (zinc finger ZZ-type and EF-hand domain containing 1)
- APOC1 (apolipoprotein C1)
- ZNHIT1 (zinc finger HIT-type containing 1)

Gene list: CPC005 MCF7 6H-indirubin-10.0
